JUN KO MOUSE GSE47898 CREEDSID GENE 3073 UP
Mus musculus (genes given as human orthologs), ChEA3 benchmark signatures

Content: genes that go up after a single transcription factor is knocked out, knocked down or overexpressed (GEO study)

Genes (182):
ARPC3, PLA2G5, SCGB3A2, MFAP5, KCNN3, H4C3, NR4A1, APOA5, ATP6V0E2, FIBIN, IDO1, RASL10A, IGSF23, FAM107A, HORMAD2, ETV1, MID2, PROCA1, RSPH6A, PLA1A, TOP2A, FBXL21P, PM20D1, HAS1, EPHB1,
CNMD, PDLIM2, EPS8L1, SPRR1A, ISLR2, RIIAD1, CNIH3, OLFML2B, NUDT4, POLN, SRD5A2, SMAD2, DRC2, MAL, ARRDC5, SCN1B, GPRC5D, KCNS1, TLL1, LYPD4, SLN, CCL8, TLR8, ORM1, HIGD1C,
CLEC7A, EPN3, OXNAD1, BAIAP3, SLC17A7, H4C8, PROP1, IFITM10, CREB3L4, RAPGEFL1, CHD3, DDIT4, NPPA, ARL8A, PAX4, EXOC3L4, PDCD4, KCNN2, LTBP2, MFAP4, IL36G, ADCY10, DBNDD1, ARHGEF37, EHBP1,
HFE, KLK4, AGMO, ADIPOQ, TMPRSS13, RAB40B, CCN2, SLC27A3, UQCC5, DKK3, FAM187B, ALX4, ANGPTL7, POSTN, NOCT, PTGFR, SFN, IRGC, VIT, LCN8, CHGB, CAMK2N2, MSRB1, TMC2, INHBC,
ZP1, NDRG4, CFAP144P1, DRD3, ALDOB, MYO15B, FSTL1, CHST13, PFN3, HK1, TNNI2, IGHG1, NLN, ADCY8, HAND2, RSPH14, SHISA7, GRK5, MYL1, PCSK4, MT2A, UPP1, ANGPT1, ANKRD63, CYP2E1,
AQP4, EGLN3, CCDC70, LUM, VSIG4, GAS5, COMP, CILP, CHAD, LAD1, ARHGAP26, VASN, MIA2, MYL7, GSG1, RAD51B, DNPH1, PRM2, LPAR3, CDO1, DPT, CCDC40, PLEKHH1, MYL4, DSC1,
ISLR, RASGEF1B, SLC37A2, OCSTAMP, CD300LD, ABCC3, ELFN1, DHX37, SLAMF8, SLC25A31, GGT6, CIDEB, PRG4, NEDD1, CFD, PYGL, HCN1, KIF20A, RPS4XP3, TMEM35A, HAMP, TMEM72, BTBD18, RARRES2, STRA8,
VCPKMT, LRRC66, C4B, THBS4, KDM4D, PDAP1, ARRDC2
